Organism: Homo sapiens
Source: Harmonizome dataset LINCS L1000 CMAP CRISPR Knockout Consensus Signatures
Set type: gene perturbation
Association: gene-gene associations by differential expression of gene A following perturbation of gene B
Measurement: gene expression by L1000 assay

Increased expression (249):
ADIRF, JCHAIN, CEBPA, CHAC1, HERPUD1, LXN, CXCL9, NPEPL1, PAN2, HPGD, POU2AF1, PLK1, LEF1, TBC1D9, COL6A3, NID2, LGALS13, CITED2, MDFIC, CCNG2, GNG11, PTGS2, GREM1, RARRES1, DUSP5,
CDH1, TRIB2, GET1, P3H2, CCNA2, CXCL12, CHIC2, PLEKHF2, CCL19, CDC42EP3, CDC20, GJA1, MSANTD2, PEG10, RNPS1, NTS, FRZB, TMT1A, TMEM106B, STEAP1, VEGFC, RPA3, RXYLT1, ADGRF5, PARM1,
TSPAN13, NPY1R, TFF3, CPA3, PLS3, SKP2, MMP11, CDS1, XYLT1, VEGFA, LSM5, G0S2, SKAP2, SLC38A2, CCN2, IDO1, GALC, CAV2, CD200, INHBB, EPS8, GIMAP6, RNASE6, SPINT2, LGALS2,
ADGRL4, SPRY2, STC1, PRKAR2B, RGS16, PDZRN3, CCNC, GAS6, S100A6, MBOAT2, MZB1, HIRA, CD48, FZD6, TCEAL9, FBLN1, PLXNC1, CD38, HK2, HLA-DOB, PLCXD1, CXCL13, HLA-DMB, TOX3, SCD,
SFRP1, PTGER3, FLT1, TPBG, PEG3, TMEM158, SPINK1, CCL21, AREG, MIR22HG, BTK, PDE8A, OLFM4, ISYNA1, FAM111A, PRSS3, MMP1, ACP5, SERPINF1, CD44, HSPB1, TNFRSF17, GATM, LY75, CAV1,
PTTG1, MINPP1, HOXC6, GABRE, TPSAB1, PHACTR2, MMP9, XK, NNMT, ARNT2, SEMA3C, RUFY3, CMAHP, PLA2G4A, SVEP1, EFNB2, RAPGEF5, SMS, CAPZA2, AMIGO2, CDH11, CNN3, MAT2A, UFL1, CPB1,
ADRA2A, LHFPL6, H2AX, FGL2, MXRA8, FST, COMP, CTSH, FCGR2B, NUSAP1, SNAI2, CNTNAP2, MRPS30, CLIC2, IPO13, CEP15, DCK, PLVAP, CKS1B, ACYP1, ACAT1, TOB1, PDGFC, DOCK9, PAX5,
MMP12, RANBP1, ADRA2C, HHEX, NEAT1, CD79A, PDGFD, CD27, ID1, LAMA5, TIMP3, SCGB1D2, SCGN, KRT23, SLC26A2, IL7R, ADD3, CR2, C1D, SLAMF7, AKR7A2, CEL, CD36, PLN, TENM3,
HMGN3, BTBD3, GRP, CCDC69, PCLAF, PDIA4, DYNLL1, BDKRB1, CLEC2B, RAP2A, GOLGA8A, CD55, CD40, PLAT, HMGB2, PER3, CLEC10A, COL16A1, AKR1C3, PTP4A1, PCGF3, RTN3, LRP8, CTNND1, ADIPOQ,
PFDN4, RNF19B, GNE, STK10, PBX1, MAP2K6, CEP170, ALG5, TMEM70, SEL1L, TFRC, CTSK, SULF1, PBRM1, KRT19, SLC16A5, MCFD2, GUCA2A, PHLDB1, TARDBP, ZWINT, PDGFRA, CEACAM6, KDR

Decreased expression (250):
ZIC1, RBM34, ARPP19, CRYAB, ADO, ETNPPL, PMP2, GPM6A, HSPA1A, BAALC, FBXO11, COPS7A, SCRG1, SYNM, ETFB, TUBB2B, RPS4Y1, AGT, LOXL1, RETREG1, AQP3, STAT3, F3, KLK11, CD9,
TLR4, FABP7, BPHL, GPX3, MYBPC1, IFIT1, CCL20, CCND1, SORBS3, SPRED2, EFNA1, GLUL, MT1X, CXCL8, PNMA2, ABCG2, ENO2, GPM6B, BCHE, NIBAN1, TMEM100, HSP90AA1, HOPX, EIF1AY, IFITM3,
CPS1, IL17RB, L1CAM, SERPINA3, MEN1, KRT13, BMP2, WASHC4, XPO7, COPA, ANOS1, PDZK1, DMD, LCP1, TIMM22, PDE3B, RPL14, CALML5, IL32, PLP1, ARG1, TNIK, IFI44L, PRDX1, PLEKHB1,
IFI27, OPTN, TIMP4, SPOCK2, AMDHD2, NQO2, PTHLH, SLC18A1, GFAP, FGFR3, LGALS3BP, HACD1, EEF1A2, PRUNE2, YBX3, TDO2, LINC00623, COL9A3, VSIG4, EDF1, KDM5D, MGLL, TUBB2A, LRP4, TNFRSF1A,
NKX2-1, IRF7, ABCA1, TCN1, DSP, KLF6, SOBP, TNFSF10, MAN1C1, SYT11, PPP2R2B, GLDC, DRAM1, MYLK, GAL, RBPJ, FHL1, MT1M, PAH, ORM1, ZNF365, ARHGDIB, KIF1B, SLC2A5, TAGLN2,
ALOX5AP, GPR88, LPP, NKX3-1, MVP, ISG15, PTPRZ1, IFI16, TARBP1, GNAS, DTNA, MAOB, RFC2, WNK1, SHFL, GAP43, HAL, MSX1, CDO1, PXDN, ATXN1, RFTN1, ECM1, KLF9, TMOD1,
FPGS, C9, FERRY3, FNBP1, AQP4, LRRFIP1, SLN, MT3, PLCB1, VNN1, SLC4A4, MX1, GRIA2, FAXDC2, KBTBD11, STATH, IL13RA2, HPD, PIPOX, GABARAPL1, ZYX, SETBP1, IGFBP2, TACSTD2, ALDH6A1,
MTTP, GINS3, TEAD4, IFI6, FGF1, CYTH1, UFC1, AK4, MYL1, NES, HLA-B, SERPINC1, TAPBP, STIMATE, PSAP, RFWD3, NOP2, FOXC1, USP9Y, ECPAS, NLGN1, TMCC1, SV2C, CBS, ZNF281,
USP36, EHHADH, BRINP3, SLA, MLF2, TPM3, MBL2, B4GALT5, GNA13, OASL, CCDC6, ZHX2, FRS2, SERPINB8, GGCX, TRIM9, FOSL2, SOAT1, LRP1B, HOMER1, GOLM1, IRF9, USP47, TRIM14, EEF1D,
ANKRD13C-DT, F5, HERC6, ANO3, GABRB1, FTH1, ARL6IP5, SCGB1A1, SLC67A1, APOA2, SERPINB6, DNAJC6, PLIN3, S100A11, PCSK1, ADGRB3, SLITRK3, NFATC3, TTTY15, BPIFA1, PRSS21, TCAF1, PAQR6, TMEFF1, MCL1

Gene list: ARHGAP9
Rho GTPase activating protein 9. This gene encodes a member of the Rho-GAP family of GTPase activating proteins. The protein has substantial GAP activity towards several Rho-family GTPases in vitro, converting them to an inactive GDP-bound state. It is implicated in regulating adhesion of hematopoietic cells to the extracellular matrix. Multiple transcript variants encoding different isoforms have been found for this gene. [provided by RefSeq, Jul 2008] (NCBI Entrez Gene Database, 64333)
Link: https://ncbi.nlm.nih.gov/gene/64333
